# CPC010 HT29 6H-vorinostat-10.0

Organism: Homo sapiens
Source: Enrichr library LINCS L1000 Chem Pert
Set type: genes differentially expressed after treatment with a drug or compound
Resource: https://clue.io/

Up-regulated or higher (183):
TAF7L, DICER1, FBXL14, REX1BD, GTF2H3, CRISP1, BAX, ATXN2L, TEF, EDA, ACTC1, CCNA2, CDKN2A, ZNF451, ALDOB, SNX6, DNAH3, ZNF586, ATF5, ACOX3, NPY, GHR, MAP3K4, DR1, GGA1,
GP2, CAPN9, CCNA1, JUN, H2AX, FAM182B, HEG1, ASAP3, ADH5, ERBB3, TAF9B, TEDC2, APRT, FPR2, EPOR, CXCL3, ALDH7A1, CD200, COL18A1, ZNF593, FBXO24, AP2B1, ARTN, MTERF3, BIRC2,
VWA7, ANXA11, FOSL2, ABRAXAS2, GTF2E2, APBA1, CNOT3, ALDH1B1, GALC, STK10, LILRB3, ASGR2, RADX, ASPH, EPHA3, BAP1, PRKCQ, CAT, PTPRF, BEST2, MPIG6B, CAPZB, CD8B, AKR1C2, PTPRC,
ANKRA2, PTPN12, TRANK1, TM9SF3, SDHAF3, ABCD1, PPIG, CPS1, CLU, CD33, APBB2, CEP85, CCDC59, CELSR3, CTNNA1, ANXA7, TRIM2, ARHGAP28, CPN2, C1orf35, ADAM20, ALOX15, AOC3, CACNA1D, DMAC2,
FSHB, APOE, C11orf71, ALAS1, HMOX2, CFH, ETV2, FOXO4, PGM1, CORIN, DCLK1, PROS1, FXYD5, EIF2D, CCDC144A, IGFBP1, GULP1, CA12, PLS1, SLC17A7, CREG1, ZNF91, FYN, IGHM, ISOC1,
GUCY1B1, C9ORF38, ACAA2, DRD1, IKBKB, HERC6, ELK1, CALM1, CDC16, C10orf95, SLC35F6, AMT, PRCP, CXCL5, GADD45A, EMG1, CD3E, RAB3GAP2, CPNE6, AKAP10, FLJ11292, ZNF862, F10, FHOD3, DHRS12,
CCR1, COPZ2, KIT, ESRRA, ALAD, CEP68, CTBP1, DAPK1, HSPH1, ADAR, ATN1, BICC1, KYAT3, CLDN15, ANGPTL2, CNOT8, GAB2, DNASE1L3, GALR2, ENSA, ABR, ZNF821, ALDH18A1, APIP, CA14,
CCDC91, HLA-F-AS1, GNG10, BFSP2, AKAP1, STX1A, APEH, B9D2

Down-regulated or lower (107):
- ACTR2 (actin related protein 2)
- ADAM11 (ADAM metallopeptidase domain 11)
- ADD3 (adducin 3)
- ADGRB1 (adhesion G protein-coupled receptor B1)
- ALX3 (ALX homeobox 3)
- ARHGAP25 (Rho GTPase activating protein 25)
- ASGR1 (asialoglycoprotein receptor 1)
- ASMT (acetylserotonin O-methyltransferase)
- ATG2A (autophagy related 2A)
- ATXN1 (ataxin 1)
- BAHCC1 (BAH domain and coiled-coil containing 1)
- BAHD1 (bromo adjacent homology domain containing 1)
- BBIP1 (BBSome interacting protein 1)
- BCAM (basal cell adhesion molecule (Lutheran blood group))
- BLZF1 (basic leucine zipper nuclear factor 1)
- CBS (cystathionine beta-synthase)
- CCNB2 (cyclin B2)
- CD6 (CD6 molecule)
- CEP57 (centrosomal protein 57)
- CHD3 (chromodomain helicase DNA binding protein 3)
- CLCNKB (chloride voltage-gated channel Kb)
- CMKLR1 (chemerin chemokine-like receptor 1)
- COA1 (cytochrome c oxidase assembly factor 1)
- COLQ (collagen like tail subunit of asymmetric acetylcholinesterase)
- CROCC (ciliary rootlet coiled-coil, rootletin)
- CUL9 (cullin 9)
- CYP2A7P1 (cytochrome P450 family 2 subfamily A member 7 pseudogene 1)
- CYTH1 (cytohesin 1)
- DAXX (death domain associated protein)
- DDX3X (DEAD-box helicase 3 X-linked)
- DKK3 (dickkopf Wnt signaling pathway inhibitor 3)
- DMAC2L (distal membrane arm assembly component 2 like)
- DOCK6 (dedicator of cytokinesis 6)
- DPF2 (double PHD fingers 2)
- DSP (desmoplakin)
- DTNA (dystrobrevin alpha)
- ELK4 (ETS transcription factor ELK4)
- EPHA4 (EPH receptor A4)
- EPOR (erythropoietin receptor)
- EXOSC4 (exosome component 4)
- FAM149B1 (family with sequence similarity 149 member B1)
- FAM171A1 (family with sequence similarity 171 member A1)
- FBXO11 (F-box protein 11)
- FGA (fibrinogen alpha chain)
- FHL2 (four and a half LIM domains 2)
- FKBP1A (FKBP prolyl isomerase 1A)
- FXYD7 (FXYD domain containing ion transport regulator 7)
- GAL (galanin and GMAP prepropeptide)
- GPAA1 (glycosylphosphatidylinositol anchor attachment 1)
- GPHN (gephyrin)
- GPR137 (G protein-coupled receptor 137)
- H3C8 (H3 clustered histone 8)
- HAVCR1 (hepatitis A virus cellular receptor 1)
- HERPUD1 (homocysteine inducible ER protein with ubiquitin like domain 1)
- HFE (homeostatic iron regulator)
- HILPDA (hypoxia inducible lipid droplet associated)
- HS3ST3A1 (heparan sulfate-glucosamine 3-sulfotransferase 3A1)
- HS6ST1 (heparan sulfate 6-O-sulfotransferase 1)
- IFNA2 (interferon alpha 2)
- IL16 (interleukin 16)
- IPPK (inositol-pentakisphosphate 2-kinase)
- JMJD6 (jumonji domain containing 6, arginine demethylase and lysine hydroxylase)
- KCNA6 (potassium voltage-gated channel subfamily A member 6)
- KCND3 (potassium voltage-gated channel subfamily D member 3)
- KLHL27 (kelch like family member 27)
- KRT19P2 (keratin 19 pseudogene 2)
- KRT4 (keratin 4)
- KRTAP2-4 (keratin associated protein 2-4)
- LOC100170939
- METRN (meteorin, glial cell differentiation regulator)
- METTL4 (methyltransferase 4, N6-adenosine)
- MPP3 (MAGUK p55 scaffold protein 3)
- MYO1F (myosin IF)
- NIPSNAP1 (nipsnap homolog 1)
- NOC2L (NOC2 like nucleolar associated transcriptional repressor)
- NPRL2 (NPR2 like, GATOR1 complex subunit)
- NRAS (NRAS proto-oncogene, GTPase)
- NRP2 (neuropilin 2)
- NUSAP1 (nucleolar and spindle associated protein 1)
- OGT (O-linked N-acetylglucosamine (GlcNAc) transferase)
- OR7C1 (olfactory receptor family 7 subfamily C member 1)
- PCM1 (pericentriolar material 1)
- PLA2G2E (phospholipase A2 group IIE)
- PPM1H (protein phosphatase, Mg2+/Mn2+ dependent 1H)
- PRDX6 (peroxiredoxin 6)
- PRR15L (proline rich 15 like)
- PSMD10 (proteasome 26S subunit, non-ATPase 10)
- PUS7L (pseudouridine synthase 7 like)
- RFX5 (regulatory factor X5)
- RPAP1 (RNA polymerase II associated protein 1)
- RPN1 (ribophorin I)
- SGF29 (SAGA complex associated factor 29)
- SH3BP5 (SH3 domain binding protein 5)
- SMNDC1 (survival motor neuron domain containing 1)
- STAT5B (signal transducer and activator of transcription 5B)
- TCERG1 (transcription elongation regulator 1)
- TMCO1 (transmembrane and coiled-coil domains 1)
- TPI1 (triosephosphate isomerase 1)
- TUBB6 (tubulin beta 6 class V)
- USP14 (ubiquitin specific peptidase 14)
- WNT6 (Wnt family member 6)
- YRDC (yrdC N6-threonylcarbamoyltransferase domain containing)
- ZNF232 (zinc finger protein 232)
- ZNF79 (zinc finger protein 79)
- ZNHIT2 (zinc finger HIT-type containing 2)
- ZNHIT3 (zinc finger HIT-type containing 3)
- ZNHIT6 (zinc finger HIT-type containing 6)
